Levothyroxine
Homo sapiens, Enrichr library LINCS L1000 Chem Pert Consensus Sigs

Set type: genes differentially expressed after treatment with a drug or compound
Resource: https://maayanlab.cloud/sigcom-lincs/#/Download

Up-regulated or higher (248):
ABCB6, ABCC4, ACLY, ACSL5, ACTB, ADI1, ADM, AIFM1, AK2, AKR1C3, ALDH3A2, AMIGO2, APEX1, APOC1, AR, ASPH, ATAD2, ATP7A, AURKB, BAD, BANF1, BANK1, BSG, BST2, CA2,
CAPG, CAPRIN1, CBX1, CCNA2, CCND1, CCNL2, CDC42EP3, CDH1, CDK1, CDK4, CENPF, CEP55, CITED2, CKB, COL4A5, COL4A6, COL5A1, COQ2, CRTC3, CS, CSE1L, CUL4B, CXCL10, CXCL11, CXCL9,
CYC1, CYP4B1, DCBLD2, DDX17, DLD, DLG5, DLGAP5, DNAJA1, DNAJA3, DPYSL3, DUSP1, E2F8, EAF2, ECHDC1, EDRF1, EGLN3, EIF2S3, EIF5A, ELAVL1, ESRP1, ETS2, FAM111A, FAM13A, FARSA, FBXO21,
FMR1, FOXA1, GABRE, GADD45B, GANAB, GINS2, GJA1, GLG1, GLRX5, GNA11, GPATCH8, GPI, GPX3, GZMA, HACD2, HACD3, HDDC2, HES1, HLA-DQB1, HLTF, HMGB1, HMGB3, HNRNPA1, HNRNPM, HNRNPR,
HNRNPU, HOXB2, HOXB6, HP, HPGD, HSPA8, HUWE1, ID1, ID3, IDH3A, IDO1, IER2, IFRD2, IGF1, IRAK1, KANK1, KANK2, KDM1A, KIF11, KLHL9, KRT18, KRT7, KRT8, LAGE3, LMNB1,
LMNB2, MAN2A1, MAP3K5, MAP7, MCM3, MEIS1, MELK, MGST2, MN1, MOK, MPDU1, MPRIP, MPZL2, MRPL12, MRPL49, MS4A6A, MTMR1, MTREX, MYOF, NBPF10, NELFCD, NEO1, NKTR, NNT, NOTCH2,
NPY, NUP37, NUSAP1, ODC1, OGT, PAAF1, PAEP, PAFAH1B1, PAN2, PAPOLA, PBX1, PCLAF, PCMTD2, PCP4, PER3, PFN2, PGD, PHKA1, PIP4K2B, PLOD2, PNN, POLG2, POLR2J2, PPP3CA, PPP4R3A,
PRC1, PRMT5, PRPF8, PSMC3, PSMD10, PSMD14, PSMF1, PTGES3, PUF60, RALB, RANBP1, RASA1, RBM39, RBMX, RERE, RHOBTB3, RPL10, RPN2, SCNN1A, SELENOP, SELENOT, SEMA3C, SEPHS1, SET, SF3B3,
SFTPA2, SHC1, SLC14A1, SLC15A2, SLC25A6, SLC27A2, SLC46A3, SMAD3, SNX5, SPP1, SPTSSA, SRSF1, SSR4, STAP1, STAP2, STIP1, SULF1, SUPT16H, TBL1XR1, TGFBI, TGFBR2, TIA1, TIMELESS, TM9SF3, TMEM230,
TMEM259, TNS3, TOP2A, TRMT5, TST, TUBB, TUG1, TYMS, UBAP2L, UBE2C, UBL3, UNG, UPF3B, USP34, VBP1, VCP, WT1, ZBED5, ZMIZ1, ZMYND8, ZNF532, ZNF586, ZWINT

Down-regulated or lower (248):
RAB11FIP1, IFIH1, PTN, PHLDA1, IFITM1, GAP43, CHRDL1, PTX3, CD52, CXCL5, GALNT11, PALLD, MMP7, PTPRE, MMD, VNN2, MMP19, BIRC3, SORBS2, LY75, ATP1A2, GPR183, SEC62, OPHN1, IGFBP2,
SPINK1, IFI27, ARHGEF40, GMFG, TUBB2A, FXYD6, OGFRL1, CXCL2, RAB8B, ZFP36, RAB29, TNFRSF1B, HAS1, MT1F, HTRA1, ADAMTS5, THBS4, ARMCX1, SLC1A1, IL1R1, PNKP, NCF2, KCTD12, PROM1, SQSTM1,
ASS1, CXCL6, GOLT1B, CYP1A1, MT1HL1, ISG15, PELI1, DNAJB9, GC, KRT23, HSPA2, TAGLN3, AHR, DPH2, HMOX1, GPM6B, FEZ1, XPNPEP1, IGF2BP3, CCL20, GULP1, SPON2, RAP1B, SDCBP, AREG,
SRPX, FAM107A, MX1, PECR, TMT1A, TREM1, DNAJC6, WIPI1, ANPEP, THBS1, ATF3, CYP1B1, GABRP, IFI30, CLDN3, CLEC3B, MLF1, TNFAIP6, INSM1, NOTCH1, CXCL1, RABAC1, ADH1B, RAPGEF5, MYO6,
PTGER4, CRYAB, IL1R2, LYN, FCGBP, NCALD, CSGALNACT2, COCH, ARHGDIB, PLBD1, C5AR1, ENPP4, MCTP1, BRD2, CRABP1, THEMIS2, ATP2B1, RNASE1, OAT, PRKCH, RRAGD, TUBA1A, PAPSS2, WIF1, EMP1,
PDGFRA, SRGN, DMD, AQP9, AGTPBP1, NFIL3, RGCC, ETV5, ACKR3, INSIG1, ASAP2, VGLL4, SWAP70, BPHL, PTGES, MARK4, CXCL12, IPO13, GMDS, MAFB, DAXX, SERPING1, EDEM1, PLLP, HMGCR,
ABCA8, FHL1, RRAS, REG1A, ALAS1, BCL2A1, MGLL, MEOX2, TM4SF4, COX7A1, NDE1, EPB41L3, COL14A1, SYNM, PSD3, SQLE, IER5, RETREG1, PNMA2, SNAPC1, PRSS3, KAZN, TYROBP, ANXA1, TPPP3,
DCLK1, NELL2, TNFAIP3, PLSCR4, DRAM1, CREM, RASGRP1, CSRP2, COBL, CAMLG, PLPPR4, PENK, BMP7, CARMIL1, FCGR3B, ZIC1, ADGRL2, SCGB2A2, ZNF423, DNAJB6, RTN2, SNAP25, FKBP11, SCD5, GPR137B,
HMGCS1, CXCL3, RGS2, MT1H, NPTX2, CRELD2, TUBB2B, IL1RN, EVI2A, MT1E, JAG1, IL17RB, CALB1, LPL, ICAM2, SYBU, CCR1, LMCD1, SSBP2, GAS1, SERPINB1, EFHD1, ARPC2, HOMER1, MMP9,
S100P, APOD, RGS10, MT2A, RRAGC, PCSK1N, F2RL1, ADAM8, ARL4C, HMGA1, RAP2A, SOX10, LGALS4, MMP3, S100A8, SAMSN1, TMEM176A, CXCL8, SLC39A8, LAMP3, PNMA8A, GEM, PPP1R16B
